Set: Cholecalciferol-8 mg/kg in CMC-Rat-Kidney-3d
Species: Rattus norvegicus
Database: Enrichr library DrugMatrix
Set type: genes differentially expressed in rat or human cells and tissues after a compound
Resource: https://ntp.niehs.nih.gov/drugmatrix/

Up-regulated or higher (324):
Lgals3bp, Rps10, Higd2a, Acadvl, Crb3, Arhgap8, Eci3, Irf7, Eif4a1, Dab2ip, Hspa5, Atp5f1c, Junb, Litaf, Prpsap2, Wdr1, Tmem205, Snx5, Tns1, Sdhb, Gdi2, Cfl1, Tnfrsf12a, Slc6a18, Hprt1,
Gdf15, Pck1, Comt, Sdcbp, Hmox1, Tfrc, Gda, Gstp1, Serpina3n, Gem, Ccnl1, Adprs, Psma1, Rps17, Lrrfip1, Psma6, Atp5mc2, Usp2, Kti12, Slc4a4, Ubqln1, Rfk, Slc25a3, Dnajb9, Tgif1,
Rarres2, Cops9, Ctsd, Sdhd, Emc3, Anapc11, Rbbp7, Btg2, Adamts1, Sft2d1, Taldo1, Gsr, Cstb, Eif5, Grpel1, Ctss, Dstn, Ptprj, Tagln2, Tpm4, Ube2j2, Ptgr1, Lyplal1, Ephx1, Ythdf3,
Sptbn1, Bcr, Rpl10a, Oas1k, Retsat, RGD1565157, Pawr, Ndufs7, Mgll, Cpd, Gspt1, Myo9b, Txn1, Crem, Ddx6, Plpp3, Txnip, Atp6v1a, Irf1, Spcs3, Mllt6, Kmo, Rpl10, Cyb5a, Hspa8,
Rpsa, Cryab, Rps11, Sc5d, Tmlhe, C1qc, Cryz, Prdx1, Pip4k2c, Tprg1l, Tmem150a, Mag, Tsc22d1, Rab17, Klk1b3, Srsf5, Gstt3, Ldha, Sert1, Hipk1, Psme1, Smtnl2, Atp1b1, Glul, Eif3g,
Cdh1, Lyz2, Rhoc, Cyp1a1, Jun, Ppp3r1, Akr7a3, Vps51, Cd63, Npc2, Etnk1, Serping1, Depp1, Rnf181, Cotl1, Aifm1, Gclc, Tpt1, Slc7a9, Mrps35, Psme2, Hk1, Il6st, Ehhadh, F3,
Swi5, Perp, Col4a1, Chst10, Kctd1, Psmd11, Atp1b3, Smad5, Mrps31, Dst, Spsb1, Ipo7, Ybx1, Psma4, G6pd, Herpud1, C20h6orf136, Pyroxd2, Pold4, Ndel1, Vmp1, Ostf1, Minpp1, Wfdc2, Mgp,
Srrm2, Ldhb, Pgap6, Eef1b2, Mrps5, Apoo, Adh1c, Pts, Ctsl, RT1-Da, Cldn3, Pabir1, Gnb1, Cd74, Upb1, St3gal6, Rpp14, Hmgn1, Lman1, Myh9, Ppp2r1b, Acta2, Cebpd, Adamtsl4, Hadhb,
Btf3, Sertad2, Slc34a2, Per1, Nqo1, Tacr1, Kcna2, Tmem176a, Ube2f, Gadd45a, Pacsin2, Akr1a1, Fgl2, Bdh2, Glycam1, Atp5f1a, Manba, Cp, Eif2s2, Pnp, Hnrnpf, LOC120101643, Fkbp5, Map3k12, Nat8f3,
Zfp36, Sod2, Mgst1, Fbxo9, Selenbp1, Rraga, Apcs, Pnpla2, Anxa1, Cth, Stat3, Etf1, Smim14, Decr1, Serp1, Atp6v1c1, Mrps18b, Atp6v1c2, Epcam, Tmem252, Dlc1, Klf6, Cdv3l1, Ctsc, Atp6v0b,
Rin2, RGD1564906, Ube2b, Banf1, Fbxw5, Uso1, Lcn2, Thnsl2, Tsc22d4, Gldc, Rab11a, Clu, Fh, Rbpms2, Adora3, C17h6orf62-ps1, Dexi, Nfe2l2, Wdr83os, Plpp2, Gsta2, Rab6a, Acsl4, Rab11b, Rps19,
Gstm1, Gsta3, Cpt1a, Spp1, Galnt2, Shisa5, Ndufa10l1, Gpx2, Tmbim6, Havcr1, Manf, Prdx2, Nap1l4, Ugdh, C18h18orf32, Ndufa3, Npm1, Ywhah, Clcn1, Cxcl11, Tspan8, Acaa1b, Cpne3, Ppp2ca, Thada, Arrdc1,
P4hb, Ptger3, Zfp36l2, Ethe1, Plau, Ptcd3, Slc25a25, Pbld1, Cxcl10, Glyatl2, Sorbs1, Atp5mc3, Plac8, Fth1, Tmed2, Hmga2, UGT1A6, Snrpel1, Zfx, Nptxr, Slc17a5, Tubb4b, RGD1561181

Down-regulated or lower (276):
Aadat, Abca2, Abhd14a, Abhd14b, Acaa2, Acadl, Acadm, Acads, Acsm2, Acss2, Acy1, Adam10, Adi1, Adss2, Agxt2, Ahcy, Ak4, Akr1b1, Alas2, Ankrd10, Ankrd13c, Anpep, Apoe, Arl2bp, Armc1,
Arpin, As3mt, Aspa, Atp5mf, Atp5po, Atp6ap2, Atrnl1, Bckdk, Bkgd, Bmal1, Bri3, Bsg, C13h1orf115, C13h1orf116, C5h1orf210, Calm3, Camk2n1, Cbs, Cdadc1, Cdhr5, Cdipt, Cdkn2c, Cggbp1, Chchd3, Chkb,
Chpt1, Churc1, Cisd3, Clk4, Cltrn, Col4a5, Cops2, Cops4, Cox5a, Cox7b, Crtap, Cs, Ctbp1, Ctdsp1, Ctsh, Cxcl12, Cycs, Cyp2c11, Cyp2e1, Cyp4a8, Dcn, Dcxr, Ddc, Defb1, Dgkg,
Dhrs11, Dio1, Dlat, Dnpep, Dph3, Dpp4, Dpp7, Dram2, Dusp3, Dusp7, Echdc2, Eef2, Egf, Ehd1, Eif4g2, Emc10, Enpep, Ephx2, Eri1, Espn, Ezr, Fahd2a, Fbp1, Fgf9, Fmo1,
Fn3k, Fundc1, Fxyd2, G0s2, G6pc1, Gabarap, Gal, Galnt11, Gatm, Gbe1, Gc, Ggh, Gipc1, Gng13, Gpm6a, Gpx3, Grem1, Grhpr, Gss, Gucy1b2, H1f0, Hadh, Hao2, Hbs1l, HIAT1,
Hsd11b2, Hspe1, Ibsp, Igfbp3, Igfbp5, Igsf11, Immt, Ip6k1, Irf2bpl, Kank1, Kctd6, Kdelr1, Khk, Kiaa1191, Klc1, Kmt5a, Krt7, Lactb2, Lage3, Lamp2, Laptm4b, LOC103690178, LOC302085, LOC685548, LOC690109,
Lrp2, Lrpap1, Mapk6, Mdh2, Mesd, Mfn2, Micos10, Mif, Mkln1, Mpnd, Mpp1, Mpst, Mrpl16, Mrpl28, Mrps7, Msrb1, Ncbp1, Ndufa5, Ndufb10, Ndufb11, Ndufb5, Ndufb7, Ndufs6, Nlrp6, Nnt,
Nomo1, Nr0b2, Nrep, Nudt4, Nudt7, Odc1, Oplah, Osgin1, Pacc1, Pah, Park7, Pcca, Pdcd6ip, Pecr, Pgk1, Plbd2, Plcg1, Pllp, Plpbp, Pmpca, Polr2f, Pon2, Ppp1cb, Ppp1r1a, Prelid1,
Prkar2a, Prss8, Psat1, Psma5, Psph, PTHR1, Rab29, Rack1, Ranbp1, Rbis, Retreg1, Rnh1, Rnpep, Rpl29, Rpl6, Rps15, Rps3a, Rps8, Rufy1, S100a4, Samm50, Scnm1, Selenop, Sephs1, Sephs2,
Sfrp2, Slc19a1, Slc22a1, Slc22a12, Slc22a2, Slc25a30, Slc27a2, Slc29a3, Slc2a5, Slc3a1, Slc6a8, Slc7a12, Slco1a1, Slco1a8, Smpd1, Snx3, Snx6, Sostdc1, Sparc, Spp2, Stmn1, Stt3b, Sub1, Sult1c2a, Tceal9,
Tcp1, Tff3, Tgm2, Tgoln2, Timm13, Tmed10, Tmem256, Tmem41a, Tnc, Tpcn1, Tpp1, Trappc2, Trim35, Tspan3, Umod, Uqcrh, Urod, Use1, Vdac2, Vdac3, Wsb2, Xpo7, Xylb, Ybx3, Yipf1,
Zeb1
